Organism: Homo sapiens
Source: PTMsigDB
Category: sites that change under a treatment, curated by PhosphoSitePlus

Proteins with sites that go up (5):
- AKT1 (AKT serine/threonine kinase 1): S473 up; PMID 24469048, 10788440
- CSF2RB (colony stimulating factor 2 receptor subunit beta): S601 up; Y593 up; Y628 up; PMID 16437163, 19805619, 12920017, 10477722, 8631792, 10329850 and 4 more
- MAPK1 (mitogen-activated protein kinase 1): T185 up; Y187 up; PMID 24469048, 10788440
- MAPK3 (mitogen-activated protein kinase 3): T202 up; Y204 up; PMID 24469048, 10788440
- RPS6KB1 (ribosomal protein S6 kinase B1): S447 up; T444 up; PMID 12740386, 12935893

Signature: GM CSF
